# WDR62

Organism: Homo sapiens
Source: CM4AI KOLF21J CRISPRi Gene Perturbation Atlas, Harmonizome

Up-regulated genes (217):
ABCG5, ABHD5, ADAT3, ADGRF5, ADRA1B, AJM1, ALDH7A1, ALX3, ANGPTL8, ANKRA2, APOBEC3H, APOC2, ARMCX5-GPRASP2, ARR3, ASB12, ATAD3A, AZIN2, BDKRB1, BMP5, BPIFA2, BTN1A1, C11orf87, C9orf50, CARD9, CCR3,
CCS, CEP295NL, CFAP107, CHKB, CIAO2B, CIB4, CLCC1, CLDN12, CNR2, CNTNAP3C, COL20A1, COL9A2, COX6A2, COXFA4L2, CPNE6, CROCC2, CRYGN, CSF3R, CYP26B1, CYP2C9, DBX2, DCAF8L2, DDX53, DEPP1, DGLUCY,
DMWD, DNAI7, DRC1, DRD2, EFCAB12, EIF4E3, ELANE, EOMES, EPOP, FAM241B, FBLN7, FLACC1, FOXN3, GBP3, GBP6, GFAP, GGTA1, GJA8, GLA, GLP2R, GLT6D1, GMNN, GOLGA6B, GPR179, GPR61,
GPT, GTPBP2, H2BC26, H2BK1, HBE1, HMX1, HNF4A, HRG, HSD3B2, HSPB9, HTR3B, IL1B, INKA1, INSYN2B, IQCF3, JCHAIN, KAZALD1, KCNE2, KCNK9, KIAA1328, KLF9, LCN1, LMBR1, LMX1A, LOC124903317,
LOXL4, LRRC32, LY6H, LY96, LYZ, MAP1LC3C, MAP3K5, MEIKIN, METTL2A, MNAT1, MNX1, MRGPRX3, MRPS10, MT1A, MTARC2, MUC17, MYZAP, NECTIN4, NHERF1, NHLRC1, NKX2-5, NKX2-6, NOTCH2NLB, NR2C2AP, NSG2,
NXPE1, OPRL1, OR10A2, OR10AG1, OR2A25, OR52N4, OR52P1, OR56A4, OR56B2, OR5B12, OSR1, OXER1, PCDHA2, PCDHA3, PCF11, PGC, PIGBOS1, PIK3R6, PIP4K2C, PIWIL1, PKHD1L1, PLEK2, PLIN4, POTEE, PROC,
PRSS57, PTGER2, PTGER4, QKI, RD3, RDH8, REELD1, RFPL1, RHOJ, RIMBP3C, RNASE9, RNF224, RPL6, RREB1, RSAD2, RSPH10B2, SAA1, SAMD11, SCEL, SCGB3A2, SCN10A, SCN3A, SDR42E2, SEL1L2, SELPLG,
SERPINB8, SERPINC1, SGO1, SI, SIX2, SLC23A1, SLC28A2, SLC48A1, SMYD1, SPACA7, SPATA22, SPHK2, SSBP1, ST6GAL1, STMN3, TBXT, TEKT1, TEKT2, TEX12, TFEC, TLK2, TMEM258, TP53AIP1, TREML2, TSHR,
TSHZ1, TSPAN32, TSSK4, TTC36, UNC93A, UNKL, UPB1, USH1G, USP17L7, VAV1, VEGFD, VSIG1, WBP11, ZAR1, ZC3H11B, ZNF705D, ZNF804B
